Organism: Homo sapiens
Source: Enrichr library LINCS L1000 Chem Pert
Set type: genes differentially expressed after treatment with a drug or compound
Resource: https://clue.io/

Up-regulated or higher (96):
- CDH10 (cadherin 10)
- MBNL1 (muscleblind like splicing regulator 1)
- CTBP2 (C-terminal binding protein 2)
- ASMTL-AS1 (ASMTL antisense RNA 1)
- EEA1 (early endosome antigen 1)
- CDC40 (cell division cycle 40)
- AURKA (aurora kinase A)
- EPHA3 (EPH receptor A3)
- FAM153A (family with sequence similarity 153 member A)
- RABGAP1 (RAB GTPase activating protein 1)
- IL21R (interleukin 21 receptor)
- FAM234B (family with sequence similarity 234 member B)
- ZNF787 (zinc finger protein 787)
- COPZ1 (coat protein complex I subunit zeta 1)
- NSUN5P1 (NSUN5 pseudogene 1)
- CROCCP3 (CROCC pseudogene 3)
- LDB3 (LIM domain binding 3)
- ASAP2 (ArfGAP with SH3 domain, ankyrin repeat and PH domain 2)
- ADRA1A (adrenoceptor alpha 1A)
- CDK17 (cyclin dependent kinase 17)
- CYLD (CYLD lysine 63 deubiquitinase)
- RBPMS (RNA binding protein, mRNA processing factor)
- UTP25 (UTP25 small subunit processome component)
- ESR1 (estrogen receptor 1)
- TPI1 (triosephosphate isomerase 1)
- BAZ2A (bromodomain adjacent to zinc finger domain 2A)
- EIF4E (eukaryotic translation initiation factor 4E)
- FAM149B1 (family with sequence similarity 149 member B1)
- IGFBP6 (insulin like growth factor binding protein 6)
- SH3BP5 (SH3 domain binding protein 5)
- ALG12 (ALG12 alpha-1,6-mannosyltransferase)
- CTNND1 (catenin delta 1)
- CAPN10 (calpain 10)
- CYP2A7P1 (cytochrome P450 family 2 subfamily A member 7 pseudogene 1)
- FGF5 (fibroblast growth factor 5)
- HTR5A (5-hydroxytryptamine receptor 5A)
- ADA (adenosine deaminase)
- PLEKHH3 (pleckstrin homology, MyTH4 and FERM domain containing H3)
- ELAC2 (elaC ribonuclease Z 2)
- HAVCR1 (hepatitis A virus cellular receptor 1)
- APOA1 (apolipoprotein A1)
- PRPF18 (pre-mRNA processing factor 18)
- HDAC6 (histone deacetylase 6)
- EDEM3 (ER degradation enhancing alpha-mannosidase like protein 3)
- DBH (dopamine beta-hydroxylase)
- ACSBG1 (acyl-CoA synthetase bubblegum family member 1)
- ARHGEF10 (Rho guanine nucleotide exchange factor 10)
- LINC00574 (long independently transcribed non-coding RNA 574)
- NALF1 (NALCN channel auxiliary factor 1)
- EIF5B (eukaryotic translation initiation factor 5B)
- UMPS (uridine monophosphate synthetase)
- COMT (catechol-O-methyltransferase)
- GPR153 (G protein-coupled receptor 153)
- FAM50A (family with sequence similarity 50 member A)
- FOXN3 (forkhead box N3)
- AK2 (adenylate kinase 2)
- CDX4 (caudal type homeobox 4)
- ARF6 (ARF GTPase 6)
- PEA15 (proliferation and apoptosis adaptor protein 15)
- RNMT (RNA guanine-7 methyltransferase)
- SPDL1 (spindle apparatus coiled-coil protein 1)
- GSTM1 (glutathione S-transferase mu 1)
- ADAM17 (ADAM metallopeptidase domain 17)
- CPNE6 (copine 6)
- MTMR7 (myotubularin related protein 7)
- CTTN (cortactin)
- IQCC (IQ motif containing C)
- CENPS (centromere protein S)
- BLOC1S1 (biogenesis of lysosomal organelles complex 1 subunit 1)
- CREBL2 (cAMP responsive element binding protein like 2)
- CTBS (chitobiase)
- ZHX3 (zinc fingers and homeoboxes 3)
- BCLAF1 (BCL2 associated transcription factor 1)
- ITGB2 (integrin subunit beta 2)
- ATRAID (all-trans retinoic acid induced differentiation factor)
- CCDC170 (coiled-coil domain containing 170)
- IL16 (interleukin 16)
- AKR1B1 (aldo-keto reductase family 1 member B)
- BIRC3 (baculoviral IAP repeat containing 3)
- DTNA (dystrobrevin alpha)
- ARHGAP28 (Rho GTPase activating protein 28)
- PON1 (paraoxonase 1)
- ABCA5 (ATP binding cassette subfamily A member 5)
- FKBP1A (FKBP prolyl isomerase 1A)
- CCNF (cyclin F)
- BLCAP (BLCAP apoptosis inducing factor)
- BCR (BCR activator of RhoGEF and GTPase)
- HTR3A (5-hydroxytryptamine receptor 3A)
- AP1M2 (adaptor related protein complex 1 subunit mu 2)
- BAHCC1 (BAH domain and coiled-coil containing 1)
- CTRB2 (chymotrypsinogen B2)
- BHLHE40 (basic helix-loop-helix family member e40)
- GRAMD1B (GRAM domain containing 1B)
- BNIP3 (BCL2 interacting protein 3)
- ZNF443 (zinc finger protein 443)
- DKFZP434C153

Down-regulated or lower (102):
- AASDHPPT (aminoadipate-semialdehyde dehydrogenase-phosphopantetheinyl transferase)
- ACO2 (aconitase 2)
- ACOX3 (acyl-CoA oxidase 3, pristanoyl)
- ACTB (actin beta)
- ACTG1 (actin gamma 1)
- ADAM5 (ADAM metallopeptidase domain 5 (pseudogene))
- ADH5 (alcohol dehydrogenase 5 (class III), chi polypeptide)
- AGBL2 (AGBL carboxypeptidase 2)
- AGK (acylglycerol kinase)
- AKAP13 (A-kinase anchoring protein 13)
- ALDH3B1 (aldehyde dehydrogenase 3 family member B1)
- ANKRD2 (ankyrin repeat domain 2)
- APOC4 (apolipoprotein C4)
- APOD (apolipoprotein D)
- ARHGAP35 (Rho GTPase activating protein 35)
- ARRB2 (arrestin beta 2)
- ASGR2 (asialoglycoprotein receptor 2)
- ASH1L (ASH1 like histone lysine methyltransferase)
- ASMT (acetylserotonin O-methyltransferase)
- ATP2A3 (ATPase sarcoplasmic/endoplasmic reticulum Ca2+ transporting 3)
- B4GALT7 (beta-1,4-galactosyltransferase 7)
- BLK (BLK proto-oncogene, Src family tyrosine kinase)
- BRCA2 (BRCA2 DNA repair associated)
- CALCRL (calcitonin receptor like receptor)
- CALML3 (calmodulin like 3)
- CALR (calreticulin)
- CASKIN2 (CASK interacting protein 2)
- CBLL1 (Cbl proto-oncogene like 1)
- CCDC15 (coiled-coil domain containing 15)
- CD3G (CD3 gamma subunit of T-cell receptor complex)
- CDK16 (cyclin dependent kinase 16)
- CDK4 (cyclin dependent kinase 4)
- CDKN1A (cyclin dependent kinase inhibitor 1A)
- CES3 (carboxylesterase 3)
- CLEC5A (C-type lectin domain containing 5A)
- CNOT4 (CCR4-NOT transcription complex subunit 4)
- CNTN2 (contactin 2)
- COA1 (cytochrome c oxidase assembly factor 1)
- CRB1 (crumbs cell polarity complex component 1)
- CSGALNACT2 (chondroitin sulfate N-acetylgalactosaminyltransferase 2)
- CTNNA1 (catenin alpha 1)
- CUL5 (cullin 5)
- DBP (D-box binding PAR bZIP transcription factor)
- DCAF11 (DDB1 and CUL4 associated factor 11)
- DDB1 (damage specific DNA binding protein 1)
- DDX27 (DEAD-box helicase 27)
- DECR1 (2,4-dienoyl-CoA reductase 1)
- DHX9 (DExH-box helicase 9)
- DNAH17 (dynein axonemal heavy chain 17)
- DNAJC9 (DnaJ heat shock protein family (Hsp40) member C9)
- DPM3 (dolichyl-phosphate mannosyltransferase subunit 3, regulatory)
- DSP (desmoplakin)
- DUSP3 (dual specificity phosphatase 3)
- DYNC1LI2 (dynein cytoplasmic 1 light intermediate chain 2)
- EBF2 (EBF transcription factor 2)
- EEF1D (eukaryotic translation elongation factor 1 delta)
- EGFR (epidermal growth factor receptor)
- ELAVL4 (ELAV like RNA binding protein 4)
- ELK4 (ETS transcription factor ELK4)
- ERC2-IT1 (ERC2 intronic transcript 1)
- FEZ2 (fasciculation and elongation protein zeta 2)
- FLAD1 (flavin adenine dinucleotide synthetase 1)
- FLJ42627 (uncharacterized LOC645644)
- FLT1 (fms related receptor tyrosine kinase 1)
- GAR1 (GAR1 ribonucleoprotein)
- GPD2 (glycerol-3-phosphate dehydrogenase 2)
- GPR161 (G protein-coupled receptor 161)
- GRN (granulin precursor)
- HARS1 (histidyl-tRNA synthetase 1)
- HIC2 (HIC ZBTB transcriptional repressor 2)
- ITGA2 (integrin subunit alpha 2)
- KAT6A (lysine acetyltransferase 6A)
- LINC01558 (long intergenic non-protein coding RNA 1558)
- LRRC41 (leucine rich repeat containing 41)
- LSR (lipolysis stimulated lipoprotein receptor)
- MIIP (migration and invasion inhibitory protein)
- MNAT1 (MNAT1 component of CDK activating kinase)
- MTCL1 (microtubule crosslinking factor 1)
- MYDGF (myeloid derived growth factor)
- MYL9 (myosin light chain 9)
- NALF2 (NALCN channel auxiliary factor 2)
- NET1 (neuroepithelial cell transforming 1)
- NR1H2 (nuclear receptor subfamily 1 group H member 2)
- NSD2 (nuclear receptor binding SET domain protein 2)
- PGRMC1 (progesterone receptor membrane component 1)
- PIP4K2B (phosphatidylinositol-5-phosphate 4-kinase type 2 beta)
- RAB27A (RAB27A, member RAS oncogene family)
- RALA (RAS like proto-oncogene A)
- RBM15B (RNA binding motif protein 15B)
- RETREG2 (reticulophagy regulator family member 2)
- RHOV (ras homolog family member V)
- SATB1 (SATB homeobox 1)
- SUGCT (succinyl-CoA:glutarate-CoA transferase)
- SYNE2 (spectrin repeat containing nuclear envelope protein 2)
- SYPL1 (synaptophysin like 1)
- TIMELESS (timeless circadian regulator)
- TM9SF3 (transmembrane 9 superfamily member 3)
- TOPBP1 (DNA topoisomerase II binding protein 1)
- TPD52L2 (TPD52 like 2)
- WIPF2 (WAS/WASL interacting protein family member 2)
- ZNF132 (zinc finger protein 132)
- ZNF451 (zinc finger protein 451)

Gene list: CPC012 MCF7 24H-BRD-A15010982-10.0
